Organism: Homo sapiens
Source: Enrichr library L1000 Kinase and GPCR Perturbations
Set type: genes differentially expressed after knockdown, knockout, mutation or overexpression of the named gene
Resource: https://clue.io/

Up-regulated or higher (300):
ADAM3A, ADAMTS20, ADAMTS8, ADGRF1, ADRA1A, AGRN, AKAP5, AMELY, ANKMY1, ANP32CP, AOC4P, AP4E1, ARHGDIA, ATG10, ATP1B4, ATP2B3, ATXN2L, AVL9, B4GALT7, BAIAP2, BCAM, BCL2, BMP3, BORCS8, BPESC1,
BPNT1, BPY2, BRD7P3, BRS3, BRSK2, C13ORF41, C14orf93, C3orf36, C5AR2, CALCR, CCDC144A, CCDC71, CCDC85B, CD226, CDK7, CDY1, CELA2A, CELSR1, CENPN, CFAP43, CNOT3, COG5, COPE, CORIN, CORO7,
CPLX2, CREBBP, CRX, CSF2, CSNK1G1, CT62, CTAGE1, CYLC1, CYP2A7P1, DAB1, DCAF13, DCLK2, DCT, DELEC1, DESI2, DLG4, DNAAF8, DNAH2, DNAH3, DNAJA3, DNM1L, DRD3, DUS4L, DYRK1B, ECH1,
EFCAB6, EMSY, EPOR, ETV4, EXOC6B, EXOSC1, F2RL3, FABP2, FARS2, FGF3, FLJ11292, FMO6P, FRMD4B, GABARAPL3, GLP1R, GLRA1, GML, GNL3LP1, GNRHR, GOLGA8G, GPR135, GPR137, GPR162, GPR32, GPR85,
GPX5, GRIN2B, GRIP1, GRM7, H2AC15, H2BC11, HAUS5, HCFC1R1, HCRTR2, HERC2P3, HES2, HEXA-AS1, HRH4, HTR1E, HTR6, HUNK, HUS1, ICAM5, IDI2-AS1, IFNA10, IFNA16, IFNA5, IFNA7, IGH, IL1B,
IL26, IL9, IMPG1, IQCK, ITGB3BP, KCNA4, KDM4D, KIAA0930, KIAA1661, KIT, KLF17P1, KNL1, LAMA1, LGSN, LILRA2, LINC00474, LINC00588, LINC02249, LMX1B, LOC100130331, LOC100272228, LOC100294145, LOC100507009, LOC100507619, LOC399904,
LOC57399, LOC646934, LOXL1, LPAL2, LPL, LRRC61, LTK, MAGEB3, MAGEB4, MAL, MCM3AP, MDM2, MED25, MEOX1, METTL22, METTL25B, MKRN7P, MLST8, MNAT1, MROH9, MS4A5, MYCNOS, MYEF2, MYO15A, NCKIPSD,
NDUFAF5, NEURL1, NHERF2, NIN, NME8, NPHP1, NSUN7, OR2B2, OR2H2, OR7C1, ORAI3, OTUD7B, PACC1, PBX2, PCDH11X, PCDHGB6, PDC, PDE6C, PEX10, PGK2, PGP, PHAF1, PHF20L1, PHF24, PIDD1,
PIK3R4, PIWIL1, PLAAT2, PLCB2, PLEKHH3, PLK4, PNLIPRP1, POFUT2, POLG, POLH, POLL, POM121L9P, PPARD, PPP4R4, PRDM9, PREX2, PRICKLE3, PRIM2, PRPS1L1, PTGS2, PVT1, QPCTL, RAB11FIP1, RAB40A, RAD21L1,
RARA, RFX3, RGP1, RGS10, RNF17, RNF40, RNLS, RPL23AP53, RPS21, RREB1, RRH, RS1, RSL1D1, SAA3P, SCAND2P, SCN2B, SCNN1D, SCUBE3, SEMA4G, SIRPB1, SLC19A4P, SLC22A17, SLC24A1, SMIM2, SOCS7,
SP3P, SPACA1, SPAG7, SPATA31F2P, SPATA6L, SPO11, SRRM2, STK3, SUGP2, SYCE1L, SYT5, TACR1, TAF2, TAS2R7, TAS2R9, TBC1D17, TBC1D29P, TBX1, TBX4, TBX5, TBX6, TDRD1, TELO2, TIGD6, TIMM50,
TLX1, TMEM212, TNP2, TRGV5, TRIM48, TSBP1, UNC13A, USP7, VHL, VPS53, WNT8B, XYLB, ZIC4, ZKSCAN3, ZMIZ2, ZNF234, ZNF277, ZNF355P, ZNF362, ZNF493, ZNF589, ZNF613, ZNF667, ZNF692, ZSCAN5A

Down-regulated or lower (300):
AANAT, ABHD6, ACOX1, ACTG1, ACVR1B, ADAM11, ADAM12, ADM2, AFAP1, ALX4, ANKLE2, ANXA2, APC, APOOL, ARMH3, ARNT2, ASMTL-AS1, ATMIN, ATP5F1A, ATP9B, ATRN, B3GNT4, BCO1, BLZF1, BUB3,
C22orf46P, CAMSAP1, CAPN10, CASKIN2, CASP4, CASP5, CBX2, CCNP, CDKL5, CEACAM21, CEACAM3, CHPF2, CHRNA4, CHRND, CHST3, CIZ1, CLASP1, CLCNKB, CNR1, CNTNAP3B, COQ4, CPLANE2, CRYBB2, CRYBG2, CTIF,
CTNNA3, CTSL, CUL2, CYP3A4, CYP3A43, DDX28, DHRS12, DHRS7, DIS3, DISC1, DLK2, DMD, DNAH9, DNAJB12, DNAJC8, DOK3, DOLK, DOP1A, DOT1L, DUS2, EEF1A1, EEF1A2, EIF2B1, EP400, EPB41L4A,
EPB41L4A-DT, ERC1, ERP44, ESRRB, ETFB, EXOSC2, EXTL1, FAM168A, FAM215A, FANCC, FGF16, FGF2, FGF6, FOXB1, FOXD3, FRMD1, FRS3, FUBP3, GABRQ, GALK1, GATA2, GBX1, GCGR, GCKR, GJA3,
GJA5, GJA9, GJD2, GLP2R, GNRH2, GPR107, GPR31, GSC2, GTF3C5, H3-4, HAP1, HARS2, HELZ, HMGN2, HNF1A, HOXA2, HOXA7, HTR1A, HTR1D, IGHA1, IGHG1, IKBKG, IL12RB1, INKA2, INPP5K,
INTS15, IRS4, JPH2, KBTBD4, KCNA10, KHK, KIF25, KLF12, KLF15, KLHL20, KLHL35, KXD1, LAG3, LMAN2, LMO1, LMTK2, LOC440792, LPIN1, LRP10, LRRTM2, MAP3K10, MAPRE2, MATR3, MC3R, MED27,
MERTK, MGAT5, MIF, MLN, MOS, MPP3, MRPS7, MTRF1, MUL1, MYO7A, MYO7B, NDUFS7, NEUROG3, NF2, NFKBIB, NOC4L, NPBWR2, NRXN1, NTRK1, NUP85, OCLM, OMP, OR10C1, OR10H2, OR11A1,
OR2F2, OSGIN2, P2RX2, P2RY4, PAQR3, PCDHA2, PCDHB11, PCDHB13, PCDHB6, PCDHGA1, PCDHGA9, PCDHGB5, PDE1C, PDK2, PDLIM4, PEX16, PFKFB1, PI4KB, PINK1, PITPNA, PIWIL2, PKNOX1, PLOD3, PMPCA, POLA2,
POU3F3, PPFIBP2, PPP1R8, PPY2P, PRDM10, PSMD4, PSMD9, PUF60, PYGO1, RASA3, RASAL2, RAX, RCVRN, RECQL5, REST, REXO4, RFC1, RGS6, RHBG, RITA1, RPL23A, RPL27, RPL30, RPL41, RPL9,
RPLP0, RPLP1, RPS15A, RPS18, RPS4X, RTEL1, RUFY3, RXFP3, S1PR2, SAFB, SFSWAP, SHBG, SHH, SHMT1, SIRT6, SLC10A3, SLC12A3, SLC12A4, SLC22A13, SLC25A4, SLC35C1, SLC35F6, SLC66A3, SLC7A4, SLC7A9,
SLITRK3, SMUG1, SMURF1, SNRNP35, SNRPB2, SOX21, SRRT, SSTR1, STAT5B, SUGP1, SUPT5H, SUPT7L, SYDE1, SYNJ1, SZRD1, TBC1D13, TCP11L1, TDRD7, TEX28, TLE4, TLR6, TMOD2, TMPRSS5, TMSB10, TNIP3,
TPT1, TRAFD1, TREH, TREX2, TRMT61A, TTF1, TTPA, TYRO3, VIM, VPS13D, VPS16, VPS50, WDFY3, WDR33, WRAP53, XCR1, ZC4H2, ZFP64, ZHX3, ZNF133, ZNF142, ZNF343, ZNF408, ZNF771, ZNF821

Gene set: NR1D2 knockdown 96h HCC515
